# CPC008 HT29 6H-ncgc00182609-01-10.0

Organism: Homo sapiens
Source: Enrichr library LINCS L1000 Chem Pert
Set type: genes differentially expressed after treatment with a drug or compound
Resource: https://clue.io/

Up-regulated or higher (132):
- ACAA2 (acetyl-CoA acyltransferase 2)
- ADH5 (alcohol dehydrogenase 5 (class III), chi polypeptide)
- ADRA1A (adrenoceptor alpha 1A)
- AHCYL2 (adenosylhomocysteinase like 2)
- AHNAK (AHNAK nucleoprotein)
- ANKRA2 (ankyrin repeat family A member 2)
- APMAP (adipocyte plasma membrane associated protein)
- ARHGAP28 (Rho GTPase activating protein 28)
- ASB4 (ankyrin repeat and SOCS box containing 4)
- ASF1A (anti-silencing function 1A histone chaperone)
- ATF4 (activating transcription factor 4)
- ATP5MG (ATP synthase membrane subunit g)
- ATP6V0A1 (ATPase H+ transporting V0 subunit a1)
- B4GALT4 (beta-1,4-galactosyltransferase 4)
- BBS4 (Bardet-Biedl syndrome 4)
- BCLAF1 (BCL2 associated transcription factor 1)
- BMP3 (bone morphogenetic protein 3)
- C11orf71 (chromosome 11 open reading frame 71)
- C2orf68 (chromosome 2 open reading frame 68)
- C2orf72 (chromosome 2 open reading frame 72)
- CAMK2B (calcium/calmodulin dependent protein kinase II beta)
- CAPN9 (calpain 9)
- CAPZA2 (capping actin protein of muscle Z-line subunit alpha 2)
- CASP1 (caspase 1)
- CCND3 (cyclin D3)
- CD84 (CD84 molecule)
- CDC14B (cell division cycle 14B)
- CDC5L (cell division cycle 5 like)
- CDIP1 (cell death inducing p53 target 1)
- CEACAM3 (CEA cell adhesion molecule 3)
- CEBPG (CCAAT enhancer binding protein gamma)
- CERS4 (ceramide synthase 4)
- CIAO3 (cytosolic iron-sulfur assembly component 3)
- CLCN4 (Cl-/H+ antiporter 4)
- CNNM3 (cyclin and CBS domain divalent metal cation transport mediator 3)
- CNOT8 (CCR4-NOT transcription complex subunit 8)
- CSH1 (chorionic somatomammotropin hormone 1)
- CTRB2 (chymotrypsinogen B2)
- DCAF11 (DDB1 and CUL4 associated factor 11)
- DDOST (dolichyl-diphosphooligosaccharide--protein glycosyltransferase non-catalytic subunit)
- DDX31 (DEAD-box helicase 31)
- DICER1 (dicer 1, ribonuclease III)
- DIPK2B (divergent protein kinase domain 2B)
- DNAH6 (dynein axonemal heavy chain 6)
- DNAI2 (dynein axonemal intermediate chain 2)
- DPF2 (double PHD fingers 2)
- DPP3 (dipeptidyl peptidase 3)
- DRP2 (dystrophin related protein 2)
- DTNA (dystrobrevin alpha)
- DYNC1LI2 (dynein cytoplasmic 1 light intermediate chain 2)
- EDEM3 (ER degradation enhancing alpha-mannosidase like protein 3)
- EFR3B (EFR3 homolog B)
- ENPP1 (ectonucleotide pyrophosphatase/phosphodiesterase 1)
- FAM234B (family with sequence similarity 234 member B)
- FBXL12 (F-box and leucine rich repeat protein 12)
- FN1 (fibronectin 1)
- FOXN1 (forkhead box N1)
- GLI2 (GLI family zinc finger 2)
- GNAS (GNAS complex locus)
- GTF2E2 (general transcription factor IIE subunit 2)
- HAVCR1 (hepatitis A virus cellular receptor 1)
- HEATR1 (HEAT repeat containing 1)
- HEBP1 (heme binding protein 1)
- HEXB (hexosaminidase subunit beta)
- HLA-DRA (major histocompatibility complex, class II, DR alpha)
- HLF (HLF transcription factor, PAR bZIP family member)
- HLTF (helicase like transcription factor)
- HOXA11 (homeobox A11)
- HSPG2 (heparan sulfate proteoglycan 2)
- HSPH1 (heat shock protein family H (Hsp110) member 1)
- HUS1 (HUS1 checkpoint clamp component)
- IFNA2 (interferon alpha 2)
- IFT122 (intraflagellar transport 122)
- IFT81 (intraflagellar transport 81)
- IKBKE (inhibitor of nuclear factor kappa B kinase subunit epsilon)
- IL16 (interleukin 16)
- IL6ST (interleukin 6 cytokine family signal transducer)
- IMPG1 (interphotoreceptor matrix proteoglycan 1)
- ITCH (itchy E3 ubiquitin protein ligase)
- ITGA2 (integrin subunit alpha 2)
- ITGA2B (integrin subunit alpha 2b)
- ITGB3 (integrin subunit beta 3)
- LAMB4 (laminin subunit beta 4)
- LDOC1 (LDOC1 regulator of NFKB signaling)
- LHCGR (luteinizing hormone/choriogonadotropin receptor)
- LHFPL6 (LHFPL tetraspan subfamily member 6)
- LOC100508797
- LOC220594
- LOC644450
- LOXL2 (lysyl oxidase like 2)
- MAP2K7 (mitogen-activated protein kinase kinase 7)
- MAP3K3 (mitogen-activated protein kinase kinase kinase 3)
- MIIP (migration and invasion inhibitory protein)
- MLNR (motilin receptor)
- MOG (myelin oligodendrocyte glycoprotein)
- NABP1 (nucleic acid binding protein 1)
- NEU2 (neuraminidase 2)
- NFE2L2 (NFE2 like bZIP transcription factor 2)
- NFIB (nuclear factor I B)
- NPR2 (natriuretic peptide receptor 2)
- NR0B1 (nuclear receptor subfamily 0 group B member 1)
- NR0B2 (nuclear receptor subfamily 0 group B member 2)
- NR2E3 (nuclear receptor subfamily 2 group E member 3)
- P2RY13 (purinergic receptor P2Y13)
- P4HTM (prolyl 4-hydroxylase, transmembrane)
- PHGDH (phosphoglycerate dehydrogenase)
- PLS1 (plastin 1)
- PNLIPRP2 (pancreatic lipase related protein 2 (gene/pseudogene))
- POGLUT2 (protein O-glucosyltransferase 2)
- PPP2R5D (protein phosphatase 2 regulatory subunit B'delta)
- PRCP (prolylcarboxypeptidase)
- PRDM2 (PR/SET domain 2)
- PREPL (prolyl endopeptidase like)
- RAB2A (RAB2A, member RAS oncogene family)
- RAI14 (retinoic acid induced 14)
- RALA (RAS like proto-oncogene A)
- RASA3 (RAS p21 protein activator 3)
- RBMX (RNA binding motif protein X-linked)
- RENBP (renin binding protein)
- RETREG2 (reticulophagy regulator family member 2)
- RIPOR1 (RHO family interacting cell polarization regulator 1)
- SLC26A1 (solute carrier family 26 member 1)
- SPAG7 (sperm associated antigen 7)
- SUV39H1 (SUV39H1 histone lysine methyltransferase)
- SYNRG (synergin gamma)
- TCF7 (transcription factor 7)
- TIMM44 (translocase of inner mitochondrial membrane 44)
- TNK2 (tyrosine kinase non receptor 2)
- TUBA1B (tubulin alpha 1b)
- UBAP2L (ubiquitin associated protein 2 like)
- ZNF148 (zinc finger protein 148)
- ZNF329 (zinc finger protein 329)

Down-regulated or lower (149):
- CLBA1 (clathrin binding box of aftiphilin containing 1)
- ALG5 (ALG5 dolichyl-phosphate beta-glucosyltransferase)
- EEF1E1 (eukaryotic translation elongation factor 1 epsilon 1)
- CTBP2 (C-terminal binding protein 2)
- CHIC2 (cysteine rich hydrophobic domain 2)
- ATP6V1D (ATPase H+ transporting V1 subunit D)
- TAOK2 (TAO kinase 2)
- CLTC (clathrin heavy chain)
- CRKL (CRK like proto-oncogene, adaptor protein)
- FOLR3 (folate receptor gamma)
- ACOX1 (acyl-CoA oxidase 1)
- KHDRBS3 (KH RNA binding domain containing, signal transduction associated 3)
- DDX3X (DEAD-box helicase 3 X-linked)
- FKBPL (FKBP prolyl isomerase like)
- CYB561 (cytochrome b561)
- INPP5D (inositol polyphosphate-5-phosphatase D)
- COQ8A (coenzyme Q8A)
- COG4 (component of oligomeric golgi complex 4)
- BRCA2 (BRCA2 DNA repair associated)
- COL1A2 (collagen type I alpha 2 chain)
- SRSF11 (serine and arginine rich splicing factor 11)
- RANBP9 (RAN binding protein 9)
- ACSBG2 (acyl-CoA synthetase bubblegum family member 2)
- NUP93 (nucleoporin 93)
- EPB41L1 (erythrocyte membrane protein band 4.1 like 1)
- CHRNG (cholinergic receptor nicotinic gamma subunit)
- CEP83 (centrosomal protein 83)
- DUSP1 (dual specificity phosphatase 1)
- HPRT1 (hypoxanthine phosphoribosyltransferase 1)
- GAD1 (glutamate decarboxylase 1)
- TSR3 (TSR3 ribosome maturation factor)
- CASP3 (caspase 3)
- CPT2 (carnitine palmitoyltransferase 2)
- GRM4 (glutamate metabotropic receptor 4)
- FGF6 (fibroblast growth factor 6)
- PRR15L (proline rich 15 like)
- HIVEP2 (HIVEP zinc finger 2)
- CROCC (ciliary rootlet coiled-coil, rootletin)
- OSGIN1 (oxidative stress induced growth inhibitor 1)
- FBXO11 (F-box protein 11)
- ADM (adrenomedullin)
- JADE2 (jade family PHD finger 2)
- ADGRG2 (adhesion G protein-coupled receptor G2)
- GRIN1 (glutamate ionotropic receptor NMDA type subunit 1)
- GDPD5 (glycerophosphodiester phosphodiesterase domain containing 5)
- GRIK5 (glutamate ionotropic receptor kainate type subunit 5)
- TRAM2 (translocation associated membrane protein 2)
- CREM (cAMP responsive element modulator)
- CYLC1 (cylicin 1)
- TCP11L1 (t-complex 11 like 1)
- NR1I2 (nuclear receptor subfamily 1 group I member 2)
- CDH6 (cadherin 6)
- ELAVL1 (ELAV like RNA binding protein 1)
- EGFR (epidermal growth factor receptor)
- ALX1 (ALX homeobox 1)
- MTCL1 (microtubule crosslinking factor 1)
- PCM1 (pericentriolar material 1)
- IL4R (interleukin 4 receptor)
- ZWILCH (zwilch kinetochore protein)
- CD200 (CD200 molecule)
- CX3CR1 (C-X3-C motif chemokine receptor 1)
- CREB1 (cAMP responsive element binding protein 1)
- PBX1 (PBX homeobox 1)
- GARRE1 (granule associated Rac and RHOG effector 1)
- FOXD3 (forkhead box D3)
- IFRD1 (interferon related developmental regulator 1)
- APPBP2 (amyloid beta precursor protein binding protein 2)
- CCT8L2 (chaperonin containing TCP1 subunit 8 like 2)
- PRY (PTPN13 like Y-linked)
- ACTG1 (actin gamma 1)
- CD47 (CD47 molecule)
- NRAS (NRAS proto-oncogene, GTPase)
- DBH (dopamine beta-hydroxylase)
- ANKRD10 (ankyrin repeat domain 10)
- CTSG (cathepsin G)
- APP (amyloid beta precursor protein)
- KRAS (KRas proto-oncogene, GTPase)
- CAB39 (calcium binding protein 39)
- BMP15 (bone morphogenetic protein 15)
- IFNA21 (interferon alpha 21)
- RGS5 (regulator of G protein signaling 5)
- ADNP (activity dependent neuroprotector homeobox)
- FUT7 (fucosyltransferase 7)
- PPP1R17 (protein phosphatase 1 regulatory subunit 17)
- SUMO2 (small ubiquitin like modifier 2)
- KAT7 (lysine acetyltransferase 7)
- ARNT2 (aryl hydrocarbon receptor nuclear translocator 2)
- DNAJC16 (DnaJ heat shock protein family (Hsp40) member C16)
- RABEPK (Rab9 effector protein with kelch motifs)
- SGCB (sarcoglycan beta)
- G0S2 (G0/G1 switch 2)
- PSMB5 (proteasome 20S subunit beta 5)
- CDK8 (cyclin dependent kinase 8)
- ALDH1A2 (aldehyde dehydrogenase 1 family member A2)
- ACRV1 (acrosomal vesicle protein 1)
- CUZD1 (CUB and zona pellucida like domains 1)
- DR1 (down-regulator of transcription 1)
- ANK2 (ankyrin 2)
- BAMBI (BMP and activin membrane bound inhibitor)
- RHOV (ras homolog family member V)
- KCNK5 (potassium two pore domain channel subfamily K member 5)
- CD33 (CD33 molecule)
- TCERG1 (transcription elongation regulator 1)
- H3C8 (H3 clustered histone 8)
- CTSK (cathepsin K)
- ADAM23 (ADAM metallopeptidase domain 23)
- CCDC40 (coiled-coil domain 40 molecular ruler complex subunit)
- LAGE3 (L antigen family member 3)
- CRY2 (cryptochrome circadian regulator 2)
- FOXF1 (forkhead box F1)
- CSNK1A1 (casein kinase 1 alpha 1)
- ATP6V1G1 (ATPase H+ transporting V1 subunit G1)
- GZMA (granzyme A)
- PPP1R7 (protein phosphatase 1 regulatory subunit 7)
- FZD8 (frizzled class receptor 8)
- VAPB (VAMP associated protein B and C)
- CRYGC (crystallin gamma C)
- GYG2 (glycogenin 2)
- DLG5 (discs large MAGUK scaffold protein 5)
- FKBP2 (FKBP prolyl isomerase 2)
- DHRS9 (dehydrogenase/reductase 9)
- WDTC1 (WD and tetratricopeptide repeats 1)
- HCN4 (hyperpolarization activated cyclic nucleotide gated potassium channel 4)
- SDC1 (syndecan 1)
- TFDP1 (transcription factor Dp-1)
- ITPR1 (inositol 1,4,5-trisphosphate receptor type 1)
- PMEPA1 (prostate transmembrane protein, androgen induced 1)
- FANCI (FA complementation group I)
- CDX1 (caudal type homeobox 1)
- CYP4A11 (cytochrome P450 family 4 subfamily A member 11)
- HFE (homeostatic iron regulator)
- CEP164 (centrosomal protein 164)
- KIR2DL1 (killer cell immunoglobulin like receptor, two Ig domains and long cytoplasmic tail 1)
- NPRL2 (NPR2 like, GATOR1 complex subunit)
- NR4A3 (nuclear receptor subfamily 4 group A member 3)
- FMO2 (flavin containing dimethylaniline monoxygenase 2)
- FAM13A (family with sequence similarity 13 member A)
- DNAI1 (dynein axonemal intermediate chain 1)
- ABHD2 (abhydrolase domain containing 2, acylglycerol lipase)
- ITIH4 (inter-alpha-trypsin inhibitor heavy chain 4)
- MISP (mitotic spindle positioning)
- RERGL (RERG like)
- ZNF318 (zinc finger protein 318)
- ADIPOR2 (adiponectin receptor 2)
- CALM1 (calmodulin 1)
- IDS (iduronate 2-sulfatase)
- GUF1 (GTP binding elongation factor GUF1)
- GPATCH1 (G-patch domain containing 1)
- IL9R (interleukin 9 receptor)
